# CPC001 PC3 24H-BRD-A95445494-10.0

Organism: Homo sapiens
Source: Enrichr library LINCS L1000 Chem Pert
Set type: genes differentially expressed after treatment with a drug or compound
Resource: https://clue.io/

Up-regulated or higher (8):
- APEH (acylaminoacyl-peptide hydrolase)
- BAZ2A (bromodomain adjacent to zinc finger domain 2A)
- BCAT2 (branched chain amino acid transaminase 2)
- DTL (denticleless E3 ubiquitin protein ligase adapter)
- HBS1L (HBS1 like translational GTPase)
- NRG1 (neuregulin 1)
- TRAM2 (translocation associated membrane protein 2)
- UTP25 (UTP25 small subunit processome component)

Down-regulated or lower (2):
SINHCAF, PSORS1C2
